Olvance
Homo sapiens, Enrichr library Proteomics Drug Atlas 2023

Set type: proteins whose abundance changes after treatment with a compound
Resource: https://www.nature.com/articles/s41587-022-01539-0

Up-regulated or higher (147):
KIF20B BORA MAD2L1BP ZNHIT6 MEGF8 ZNF22 LRR1 UCK1 IFT70B UBE2S ZBTB24 FZD1 OGG1 ANP32A ZBTB41 SLC25A39 CDCA7 ZNF670 SPOPL CENPH SEPTIN4 CHAC2 ERVMER34-1 STX1A ISCA2
TTLL4 TXN2 EHF BAIAP2 INO80E FANCM SHCBP1 ETS2 IFNAR1 PBK ELF4 SUV39H1 IMMP2L COMMD5 GABPB1 IL13RA1 MIS18A TIMM8B TTC7A DERPC GTSE1 KMT5A CELSR3 CENPE RAD23A
RAB28 NR2C1 CALU CDC20 MLF1 KIF20A ANLN MDP1 ZNF124 SACK1D GMNN SLC6A8 ID1 RPL26 FDX1 TWSG1 OIP5 PHF19 TRMT112 NTHL1 HIPK1 CCNB2 NDUFA2 ASAP3 EEPD1
MIS18BP1 KLF10 PTTG1 LRRC49 OPA3 ZUP1 UBE2L6 PFKFB4 KIF22 RCBTB1 SPAG5 FAM193B CDCA8 ZWINT TLCD4 NUSAP1 TPM2 ERICH5 PSRC1 DNA2 USP43 FAM124A TACC3 TANK ZNF652
ENO1 RAD54B RABIF SKA2 ENTR1 ERMARD HOXA10 CDK5RAP1 PLK1 ACTBL2 CKAP2L BCL3 ZNF814 AURKA HMMR CDCA2 SYNGAP1 DLGAP5 SPPL3 LRFN4 NAF1 XYLT2 TTC9C TROAP ARHGEF37
RWDD1 GPSM2 CCNB1 SGO2 IQGAP2 MCOLN1 DEPDC1 TOP2A NR2F2 GTPBP8 WDR24 KIF1B MIB2 INPP5E KNSTRN BUB1 MCM8 ARHGAP19 LYRM4 AURKAIP1 INCENP ZFP62

Down-regulated or lower (144):
- ABHD3 (abhydrolase domain containing 3, phospholipase)
- ADAMTS7 (ADAM metallopeptidase with thrombospondin type 1 motif 7)
- ADGRF1 (adhesion G protein-coupled receptor F1)
- ADIRF (adipogenesis regulatory factor)
- AGPAT4 (1-acylglycerol-3-phosphate O-acyltransferase 4)
- ALS2CL (ALS2 C-terminal like)
- ANAPC11 (anaphase promoting complex subunit 11)
- ANO10 (anoctamin 10)
- ATAD5 (ATPase family AAA domain containing 5)
- AZGP1 (alpha-2-glycoprotein 1, zinc-binding)
- B3GNT2 (UDP-GlcNAc:betaGal beta-1,3-N-acetylglucosaminyltransferase 2)
- BRD9 (bromodomain containing 9)
- BSG (basigin (Ok blood group))
- CALHM2 (calcium homeostasis modulator family member 2)
- CAPG (capping actin protein, gelsolin like)
- CCDC102A (coiled-coil domain containing 102A)
- CDH1 (cadherin 1)
- CHRD (chordin)
- CHST12 (carbohydrate sulfotransferase 12)
- CKM (creatine kinase, M-type)
- CLASP1 (cytoplasmic linker associated protein 1)
- CMC1 (C-X9-C motif containing 1)
- DAP (death associated protein)
- DET1 (DET1 partner of COP1 E3 ubiquitin ligase)
- DLG1 (discs large MAGUK scaffold protein 1)
- DNAH9 (dynein axonemal heavy chain 9)
- DNLZ (DNL-type zinc finger)
- DOLPP1 (dolichyldiphosphatase 1)
- E2F7 (E2F transcription factor 7)
- EMP3 (epithelial membrane protein 3 (MAM blood group))
- ENSA (endosulfine alpha)
- ENTPD6 (ectonucleoside triphosphate diphosphohydrolase 6)
- EPHA5 (EPH receptor A5)
- F13A1 (coagulation factor XIII A chain)
- F5 (coagulation factor V)
- FAM120C (family with sequence similarity 120 member C)
- FAM161A (FAM161 centrosomal protein A)
- FGF2 (fibroblast growth factor 2)
- FN1 (fibronectin 1)
- FSTL3 (follistatin like 3)
- FTH1 (ferritin heavy chain 1)
- FTL (ferritin light chain)
- GJC1 (gap junction protein gamma 1)
- GRAMD1A (GRAM domain containing 1A)
- HBA1 (hemoglobin subunit alpha 1)
- HM13 (histocompatibility minor 13)
- HMGN4 (high mobility group nucleosomal binding domain 4)
- HMOX1 (heme oxygenase 1)
- HOXB4 (homeobox B4)
- HSBP1 (heat shock factor binding protein 1)
- IGFBP3 (insulin like growth factor binding protein 3)
- INHBA (inhibin subunit beta A)
- KBTBD11 (kelch repeat and BTB domain containing 11)
- KIAA1217 (KIAA1217)
- LAMA3 (laminin subunit alpha 3)
- LHPP (phospholysine phosphohistidine inorganic pyrophosphate phosphatase)
- LIMCH1 (LIM and calponin homology domains 1)
- LOXL2 (lysyl oxidase like 2)
- LRP10 (LDL receptor related protein 10)
- LYSMD3 (LysM domain containing 3)
- MAOB (monoamine oxidase B)
- MAPK8IP3 (mitogen-activated protein kinase 8 interacting protein 3)
- MARVELD2 (MARVEL domain containing 2)
- MECR (mitochondrial trans-2-enoyl-CoA reductase)
- MEF2D (myocyte enhancer factor 2D)
- METTL22 (methyltransferase 22, Kin17 lysine)
- MFAP3L (microfibril associated protein 3 like)
- MGAT4B (alpha-1,3-mannosyl-glycoprotein 4-beta-N-acetylglucosaminyltransferase B)
- MGST1 (microsomal glutathione S-transferase 1)
- MIEF2 (mitochondrial elongation factor 2)
- MLXIPL (MLX interacting protein like)
- MOSPD1 (motile sperm domain containing 1)
- MSRB2 (methionine sulfoxide reductase B2)
- NCOA4 (nuclear receptor coactivator 4)
- NDUFA11 (NADH:ubiquinone oxidoreductase subunit A11)
- NR1D2 (nuclear receptor subfamily 1 group D member 2)
- OPHN1 (oligophrenin 1)
- OSCP1 (organic solute carrier partner 1)
- PCBD2 (pterin-4 alpha-carbinolamine dehydratase 2)
- PGPEP1 (pyroglutamyl-peptidase I)
- PIP (prolactin induced protein)
- PLEC (plectin)
- PLEKHF1 (pleckstrin homology and FYVE domain containing 1)
- PMS2 (PMS1 homolog 2, mismatch repair system component)
- PPARD (peroxisome proliferator activated receptor delta)
- PRODH (proline dehydrogenase 1)
- PTDSS1 (phosphatidylserine synthase 1)
- PTP4A2 (protein tyrosine phosphatase 4A2)
- PTRHD1 (peptidyl-tRNA hydrolase domain containing 1)
- PYGO2 (pygopus family PHD finger 2)
- RAB14 (RAB14, member RAS oncogene family)
- RAMAC (RNA guanine-7 methyltransferase activating subunit)
- RASSF3 (Ras association domain family member 3)
- RBX1 (ring-box 1)
- RDH10 (retinol dehydrogenase 10)
- RDH11 (retinol dehydrogenase 11)
- RELT (RELT TNF receptor)
- RNASE4 (ribonuclease A family member 4)
- RNF220 (ring finger protein 220)
- RNF223 (ring finger protein 223)
- RPL29 (ribosomal protein L29)
- SAMD12 (sterile alpha motif domain containing 12)
- SDHAF4 (succinate dehydrogenase complex assembly factor 4)
- SEC24D (SEC24 homolog D, COPII component)
- SERAC1 (serine active site containing 1)
- SETD5 (SET domain containing 5)
- SIDT2 (SID1 transmembrane family member 2)
- SLC20A1 (solute carrier family 20 member 1)
- SLC25A21 (solute carrier family 25 member 21)
- SLC35E1 (solute carrier family 35 member E1)
- SLC38A2 (solute carrier family 38 member 2)
- SLC45A4 (solute carrier family 45 member 4)
- SLC71A2 (solute carrier family 71 member 2)
- SNAPIN (SNAP associated protein)
- SNRPC (small nuclear ribonucleoprotein polypeptide C)
- SPCS1 (signal peptidase complex subunit 1)
- SPG11 (SPG11 vesicle trafficking associated, spatacsin)
- SPIDR (scaffold protein involved in DNA repair)
- SSR1 (signal sequence receptor subunit 1)
- STMN2 (stathmin 2)
- TAPBP (TAP binding protein)
- TAPT1 (transmembrane anterior posterior transformation 1)
- TFAP2E (transcription factor AP-2 epsilon)
- TIMP3 (TIMP metallopeptidase inhibitor 3)
- TMCC3 (transmembrane and coiled-coil domain family 3)
- TMEM129 (transmembrane protein 129, E3 ubiquitin ligase)
- TMEM200A (transmembrane protein 200A)
- TMEM9 (transmembrane protein 9)
- TNFRSF10B (TNF receptor superfamily member 10b)
- TNFRSF21 (TNF receptor superfamily member 21)
- TPM4 (tropomyosin 4)
- TRIM16 (tripartite motif containing 16)
- TSC22D4 (TSC22 domain family member 4)
- TSPAN3 (tetraspanin 3)
- TTC14 (tetratricopeptide repeat domain 14)
- TYMP (thymidine phosphorylase)
- UVRAG (UV radiation resistance associated)
- VTN (vitronectin)
- WDR90 (WD repeat domain 90)
- XBP1 (X-box binding protein 1)
- ZDHHC23 (zDHHC palmitoyltransferase 23)
- ZNF195 (zinc finger protein 195)
- ZNF444 (zinc finger protein 444)
- ZNF771 (zinc finger protein 771)
